# CRCGN009_HEPG2_24H:B03

Organism: Homo sapiens
Source: Harmonizome dataset Carcinogenome Chemical Perturbation Carcinogenicity Signatures
Set type: small molecule perturbation
Association: gene-small molecule perturbation associations by differential expression of gene following small molecule perturbation
Measurement: gene expression by L1000 assay

DMSO perturbation at 24 h in HEPG2 (Carcinogenome)

Increased expression (28):
- ABCC5 (ATP binding cassette subfamily C member 5)
- INPP4B (inositol polyphosphate-4-phosphatase type II B)
- MAP7 (microtubule associated protein 7)
- MYBL2 (MYB proto-oncogene like 2)
- ATP11B (ATPase phospholipid transporting 11B (putative))
- PNKP (polynucleotide kinase 3'-phosphatase)
- CYCS (cytochrome c, somatic)
- P4HTM (prolyl 4-hydroxylase, transmembrane)
- PPARG (peroxisome proliferator activated receptor gamma)
- NOTCH1 (notch receptor 1)
- IKBKE (inhibitor of nuclear factor kappa B kinase subunit epsilon)
- CLPX (caseinolytic mitochondrial matrix peptidase chaperone subunit X)
- CNPY3 (canopy FGF signaling regulator 3)
- ZNF589 (zinc finger protein 589)
- RAB11FIP1 (RAB11 family interacting protein 1)
- TIAM1 (TIAM Rac1 associated GEF 1)
- STK10 (serine/threonine kinase 10)
- NFATC4 (nuclear factor of activated T cells 4)
- UBE2A (ubiquitin conjugating enzyme E2 A)
- PMM2 (phosphomannomutase 2)
- KIF20A (kinesin family member 20A)
- MYLK (myosin light chain kinase)
- HOXA10 (homeobox A10)
- TIMM17B (translocase of inner mitochondrial membrane 17B)
- SMIM40 (small integral membrane protein 40)
- UPF3B (UPF3B regulator of nonsense mediated mRNA decay)
- HEBP1 (heme binding protein 1)
- DIPK1A (divergent protein kinase domain 1A)

Decreased expression (23):
IDH1, IARS2, PECR, TLR4, OXA1L, CSK, GNAS, NGRN, SLC7A5, DHRS7, TSEN2, ZDHHC6, ERC2, UGDH, FHL2, DNTTIP2, ITGB1BP1, LDHD, YTHDF1, HERPUD1, SCAMP2, METTL18, TCEAL4
